# BRD-K68191783_ALW-II-38-3_HEPG2_24_h_3.33_um

Organism: Homo sapiens
Source: Harmonizome dataset LINCS L1000 CMAP Signatures of Differentially Expressed Genes for Small Molecules
Set type: small molecule perturbation
Association: gene-small molecule associations by differential expression of gene following small molecule perturbation
Measurement: gene expression by L1000 assay

Increased expression (37):
- LAPTM4B (lysosomal protein transmembrane 4 beta)
- NTS (neurotensin)
- DKK1 (dickkopf Wnt signaling pathway inhibitor 1)
- TM4SF1 (transmembrane 4 L six family member 1)
- PROM1 (prominin 1)
- GSTM3 (glutathione S-transferase mu 3)
- COTL1 (coactosin like F-actin binding protein 1)
- TFF1 (trefoil factor 1)
- 1060P11.3
- EDNRB (endothelin receptor type B)
- SELL (selectin L)
- CXCL14 (C-X-C motif chemokine ligand 14)
- BAG2 (BAG cochaperone 2)
- CCN1 (cellular communication network factor 1)
- PRKAR2B (protein kinase cAMP-dependent type II regulatory subunit beta)
- RCAN1 (regulator of calcineurin 1)
- SNHG32 (small nucleolar RNA host gene 32)
- MMP7 (matrix metallopeptidase 7)
- RPL36 (ribosomal protein L36)
- SRPX (sushi repeat containing protein X-linked)
- MAP1B (microtubule associated protein 1B)
- HERC5 (HECT and RLD domain containing E3 ubiquitin protein ligase 5)
- PLAT (plasminogen activator, tissue type)
- ANXA3 (annexin A3)
- CDKN1C (cyclin dependent kinase inhibitor 1C)
- TNC (tenascin C)
- PCP4 (Purkinje cell protein 4)
- MARCKSL1 (MARCKS like 1)
- TCIM (transcriptional and immune response regulator)
- AGT (angiotensinogen)
- CXCL8 (C-X-C motif chemokine ligand 8)
- PMP22 (peripheral myelin protein 22)
- LXN (latexin)
- PRSS2 (serine protease 2)
- SLC75A1 (solute carrier family 75 member 1)
- SLC5A6 (solute carrier family 5 member 6)
- DST (dystonin)

Decreased expression (48):
MSH6 SERPINA1 MARCHF6 SCAND1 SELENOP MTSS1 CPE COL3A1 NEDD4L TMT1A CHST15 AK4 CA12 ZNF395 SHB SRD5A1 MKNK1 JCHAIN EIF5A SPINK1 COL1A2 PLCXD1 KRT14 DLK1 CD9
PAX5 IPO13 TM9SF3 ADIRF CYBB PTPRO TENT4A IGF1 S100A7 HMGCS2 TFAP2B IGL IGFBP7 EZR MMP2 IGKC RCBTB2 MAFB THBS2 DHRS2 HTRA1 CD24 CD52
